monorden-544
Homo sapiens, Enrichr library Old CMAP

Set type: genes differentially expressed after treatment with a drug or compound
Resource: http://www.broadinstitute.org/cmap/

Up-regulated or higher (100):
- ABHD3 (abhydrolase domain containing 3, phospholipase)
- ACACB (acetyl-CoA carboxylase beta)
- ADCY7 (adenylate cyclase 7)
- AHSA1 (activator of HSP90 ATPase activity 1)
- ARHGAP25 (Rho GTPase activating protein 25)
- ARIH2 (ariadne RBR E3 ubiquitin protein ligase 2)
- ASF1A (anti-silencing function 1A histone chaperone)
- BAG3 (BAG cochaperone 3)
- CACFD1 (calcium channel flower domain containing 1)
- CACYBP (calcyclin binding protein)
- CADM3 (cell adhesion molecule 3)
- CASP1 (caspase 1)
- CCNP (cyclin P)
- CD44 (CD44 molecule (IN blood group))
- CD84 (CD84 molecule)
- CDK19 (cyclin dependent kinase 19)
- CELSR2 (cadherin EGF LAG seven-pass G-type receptor 2)
- CER1 (cerberus 1, DAN family BMP antagonist)
- CHD3 (chromodomain helicase DNA binding protein 3)
- CHORDC1 (cysteine and histidine rich domain containing 1)
- CLDN17 (claudin 17)
- CNTFR (ciliary neurotrophic factor receptor)
- CTRL (chymotrypsin like)
- CUL4B (cullin 4B)
- CYB5B (cytochrome b5 type B)
- DNAJA1 (DnaJ heat shock protein family (Hsp40) member A1)
- DNAJB1 (DnaJ heat shock protein family (Hsp40) member B1)
- DTNA (dystrobrevin alpha)
- DTX4 (deltex E3 ubiquitin ligase 4)
- EIF2AK2 (eukaryotic translation initiation factor 2 alpha kinase 2)
- ELF4 (E74 like ETS transcription factor 4)
- ERG28 (ergosterol biosynthesis 28 homolog)
- FAHD2A (fumarylacetoacetate hydrolase domain containing 2A)
- FBXO42 (F-box protein 42)
- FGF4 (fibroblast growth factor 4)
- FNTB (farnesyltransferase, CAAX box, subunit beta)
- FPR2 (formyl peptide receptor 2)
- FSCN3 (fascin actin-bundling protein 3)
- GLI3 (GLI family zinc finger 3)
- GPR107 (G protein-coupled receptor 107)
- GRK6 (G protein-coupled receptor kinase 6)
- GSK3A (glycogen synthase kinase 3 alpha)
- GTF3C3 (general transcription factor IIIC subunit 3)
- HGSNAT (heparan-alpha-glucosaminide N-acetyltransferase)
- HSP90AA1 (heat shock protein 90 alpha family class A member 1)
- HSP90AB1 (heat shock protein 90 alpha family class B member 1)
- HSPA4 (heat shock protein family A (Hsp70) member 4)
- HSPA4L (heat shock protein family A (Hsp70) member 4 like)
- HSPB1 (heat shock protein family B (small) member 1)
- HSPH1 (heat shock protein family H (Hsp110) member 1)
- IGF1R (insulin like growth factor 1 receptor)
- IL1RAPL2 (interleukin 1 receptor accessory protein like 2)
- IRAK4 (interleukin 1 receptor associated kinase 4)
- KHNYN (KH and NYN domain containing)
- KIF18A (kinesin family member 18A)
- KNTC1 (kinetochore associated 1)
- MAGOHB (mago homolog B, exon junction complex subunit)
- MAPK3 (mitogen-activated protein kinase 3)
- MBD1 (methyl-CpG binding domain protein 1)
- MBD3 (methyl-CpG binding domain protein 3)
- MBOAT7 (membrane bound acylglycerophosphatidylinositol O-acyltransferase MBOAT7)
- MS4A6A (membrane spanning 4-domains A6A)
- MYO1B (myosin IB)
- NDRG2 (NDRG family member 2)
- NET1 (neuroepithelial cell transforming 1)
- OASL (2'-5'-oligoadenylate synthetase like)
- OSBPL11 (oxysterol binding protein like 11)
- PIGR (polymeric immunoglobulin receptor)
- PLOD1 (procollagen-lysine,2-oxoglutarate 5-dioxygenase 1)
- POLR3F (RNA polymerase III subunit F)
- PPID (peptidylprolyl isomerase D)
- PPP2R1B (protein phosphatase 2 scaffold subunit Abeta)
- PRDM4 (PR/SET domain 4)
- PRIM2 (DNA primase subunit 2)
- PRKACB (protein kinase cAMP-activated catalytic subunit beta)
- PSAT1 (phosphoserine aminotransferase 1)
- RASSF4 (Ras association domain family member 4)
- ROCK2 (Rho associated coiled-coil containing protein kinase 2)
- RPS28 (ribosomal protein S28)
- RRBP1 (ribosome binding protein 1)
- RRP1B (ribosomal RNA processing 1B)
- SCD (stearoyl-CoA desaturase)
- SH2D4A (SH2 domain containing 4A)
- SIRPB1 (signal regulatory protein beta 1)
- SLC25A40 (solute carrier family 25 member 40)
- SPDEF (SAM pointed domain containing ETS transcription factor)
- STIP1 (stress induced phosphoprotein 1)
- STX1A (syntaxin 1A)
- SYNJ2 (synaptojanin 2)
- TIAM2 (TIAM Rac1 associated GEF 2)
- TLE2 (TLE family member 2, transcriptional corepressor)
- TMEM184B (transmembrane protein 184B)
- TRAM2 (translocation associated membrane protein 2)
- TTC23 (tetratricopeptide repeat domain 23)
- UBE4B (ubiquitination factor E4B)
- YIPF1 (Yip1 domain family member 1)
- ZCCHC24 (zinc finger CCHC-type containing 24)
- ZFP30 (ZFP30 zinc finger protein)
- ZKSCAN5 (zinc finger with KRAB and SCAN domains 5)
- ZNF609 (zinc finger protein 609)

Down-regulated or lower (100):
ABCA7, ACTN4, AIRIM, ARRB1, ATF3, ATG2A, AVPR1B, AXIN1, B3GNT3, BSCL2, CA6, CCDC86, CHST12, CLN6, CNGB3, CORT, CRABP2, CST8, CTSE, DUSP2, ENDOG, ENTR1, EPX, ERH, GLRA2,
GNG4, GPATCH3, GPR183, GUCA1B, HDAC5, HOOK2, IL15RA, INO80D, INPP5E, IRS4, KBTBD4, KIR3DS1, KLHL25, LLGL2, LOC729164, LUZP4, LY75, LYRM2, MED4, MFSD11, MFSD12, MMACHC, MOGS, MPC1, MPPED1,
MRM1, MRPL33, MRPS15, MRTO4, MT1HL1, MYL12B, MYO9A, NABP2, NPM3, NR1D2, OR2F1, OSTM1, PAFAH1B3, PARM1, PEX26, PF4, PODXL2, PPIEL, PRODH2, PTCD1, PTCD2, RNF125, RNF144A, SERINC5, SLAMF7,
SLC10A2, SLC10A3, SLC6A4, SMYD5, SPACA9, SPRY2, STARD8, STEAP3, SULT2B1, SYNE3, TET3, TEX13B, TFCP2L1, TMEM127, TOR1B, TRMT2A, UBE2E1, UBIAD1, UPK3A, USP48, WDR46, YJU2, ZNF512B, ZNF816, ZNRD2
